Srf Neutrophil Migration Inflammation GSE55090 1
Mus musculus, Enrichr library RNAseq Automatic GEO Signatures Mouse

Study: GSE55090
Set type: genes differentially expressed between conditions of a GEO RNA-seq study

Up-regulated or higher (250):
1700020L24Rik, 2700099C18Rik, Ccr9, Ahsa2, Amy1, Anp32b, Ap3m1, Aqp1, Atp2b4, Bard1, BC022960, BC100530, BC117090, Bcl2, Bhlhe40, Birc5, Brd8dc, Bst2, Btg3, Ca1, Ca2, Cadps2, Cald1, Camp, Cbx3,
Ccdc86, Cd163, Cd4, Cdca3, Cdk1, Cdk2ap1rt, Cdk6, Cdkn3, Cenph, Cks2, Coxfa4l3, Crls1, Cst7, Ctsg, Dbf4, Ddx1, Dhfr, Dio2, Dmc1, Dmkn, Dnah14, Dnajc9, Dtymk, Dut, Duxbl1,
Dynlt1a, Eif3e, Eif3j1, Emp1, Epsti1, Ermap, Exosc9, Fam234b, Fbxo5, Fcer1a, Fcnb, Fhl1, Flt3, Frmd4a, G530012D18Rik, Gatm, Gfi1, Gins1, Gm10273, Gm11427, GM11518, Gm12191, Gm13339, Gm13340, Gm14308,
Gm14681, Gm15501, Gm28438, Gm29216, Gm37009, Gm42715, Gm42933, Gm43096, Gm4332, Gm614, Gm8750, Gm9531, Gmnn, Gnal, Golt1b, Gp1bb, Gp5, Gucy1a1, Gucy1b1, H2-Q6, H2-Q7, H2ax, H2az1, Hat1, Hc,
Hebp1, Hells, Hemgn, Hexb, Hmgb1, Hmgb3, Hmgn2, Hpse, Ifi203, Ifi206, Ifi208, Ifi209, Ifi213, Ifi27l2a, Igf1, Igfbp4, Ighg1, Ighg2b, Ighg3, Ighv1-81, Ighv11-2, Ighv3-6, Igkv1-110, Igkv12-41, Igkv14-126,
Iglv2, Jtb, Kdr, Kdsr, Kit, Klk1, Knstrn, Kpna2rt, Lair1, Lgals3bp, Lman1, Lsm5, Lsm6, Mcm6, Memo1, Mertk, Miga1, Mpdu1, Mrpl13, Mrpl15, Mrps25, Ms4a3, mt-Atp6, mt-Atp8, mt-Co1,
mt-Co2, mt-Co3, mt-Cytb, mt-Nd1, mt-Nd4, mt-Nd4l, mt-Nd5, mt-Nd6, Mt1, Mtx2, Muc13, Mx1, Myo10, Naa15, Nasp, Ndufv2, Nop58, Nr1h3, Nucks1, Nxpe4, Orc6, Orm1, Ormdl2, Paics, Pals2,
Pam16l, Pbdc1, Pcna, Penk, Pf4, Plac8, Pnpt1, Pole4, Ppa1, Ppat, Ppfia4, Ppia, Ppp1r42, Prnp, Prodh, Prokr1, Rab27b, Rbbp7, Rbm3, Rcn1, Rfc5, Rnaseh2b, RP23-144N15.3, Rpgrip1, Rpl14-ps1,
Rpl15-ps3, Rpl22l1, Rpl23a-ps3, Rpl36al, Rpl36a, Rps12l1, Rps18-ps3, Rps2-ps10, Rps24, Rps6-ps4, Sap18, Scd2, Sdc3, Sec14l2, Sfxn1, Siglech, Ska2, Slc38a1, Slfn4, Smim10l1, Snrpd1, Snrpe, Sp110, Spire1, Sptssa, Ssbp1,
Stfa1, Stfa2, Stfa3, Stmn1, Sumo2, Syt13, Tagap1, Tcstv6a, Timd4, Tipin, Tmed3, Tmem216, Tmem45a2, Tnf, Tomm70a, Tsc22d1, Tubb1, Ube2c, Ube2l6, Vcam1, Vwf, Xaf1, Zfp367, Zfp992

Down-regulated or lower (250):
Kif1c, Ptgfrn, Abhd15, Spatc1, Adam19, Iqsec1, Ccpg1, Il17ra, Ppard, Acta2, Rab11fip4, Zer1, Myo1d, AC133103.1, Mctp2, Slc7a11, Jaml, Emilin2, Csprs, Ubald1, Snrk, Lime1, IL1F9, Timp2, Ccr1,
Raf1, GM14548, Il4ra, Tlr8, Lilra6, Abtb1, Cotl1, Tmed2b, Ppp1r3b, Mgrn1, Hacd4, Stat5b, Lima1, Trpv2, Niban1, Sema4d, Egr1, Ip6k1, Gcnt1, Nod2, Zhx2, Ttc7, C5ar2, Cbx3-ps6, Gm6501,
Ighv8-10, Cnn2, Krt80, Ehd1, Tlr2, Arsg, Pde4b, Ell2, Pip5k1c, Arg2, Nlrp1a, Chsy1, H2bc24, Osgin1, Zfp773, Tpm4, Fgl2, Tlr5, Clec4d, Tspan2, Gm5150, Kdm4a, Tbc1d14, Cyp4f18, Hal,
Map3k3, Ccl6, Baiap3, Tlr13, Il13ra1, C130050O18Rik, Clip2, Por, Il1rn, Lipe, Kansl2-ps, Cd101, Rsu1, Tgm3, Tgfbr2, Amer2, Nlrp12, Card6, Pla2g7, Hcar2, Tmem132a, Coro1a, Nt5e, Mroh1, Retreg1,
Camta2, Rpl3-ps1, Pdlim5, Alpk1, Shkbp1, Myh9, Pira1, Nat8l, Slc16a14, Svil, Gm10259, Lrch4, Gm16867, Aqp9, Gm15725, Sema7a, Rnasel, Srf, Smpd5, Thbs1, Cyb5r1, Gm12715, Ndst1, Ankrd33b, Usp32,
Ttyh3, Rps12, Capn1, Ugt1a7c, Atg2a, Sirpb1b, Rnf167, Dennd3, Tnrc18, Nlrp3, Pnpla2, Gga1, Jade2, Dctn1, Sntb1, Gm20431, Gad1-ps, Actg1, Fam234a, Ctse, Gm5388, Tmem38a, Nf1, RP24-176A1.3, Il1b,
Actg-ps1, Marchf1, Sox13, Zswim6, Slc25a33, Ctsd, Prex1, Csf3r, Slc12a9, Atg7, Pbxip1, Fbxo31, Selenon, Furin, Stk40, Cd300a, Vnn3, Gcnt2, Selplg, Glipr1, Acss2, Ssh2, Hunk, Gm15429, Grk5,
Sesn2, Mcam, RP23-419K14.11, Cd300ld, Ninj1, Sbno2, Notch2, Pik3cd, Pkn1, Arrdc3, Sh2d3c, Bcl3, Trpm2, Sfxn5, Gda, Aacs, Txnip, Snap23, Myo9b, Zswim4, Ccdc126, Actb, Gm1866, Slc44a1, Zfp467,
Pira13, Rara, Tmem184b, Mpzl3, Plekhg2, Ankrd13d, Zxdc, Fnip2, Dmwd, Nbeal2, Calcoco1, Gm12033, Bmx, Myl12a, Dhx38, Wdr1, Acaa1a, Pik3r2, Foxj2, Lhx1, H2-Q10, Arhgap24, Rnf149, Abtb2, Gse1,
Zyx, 5031439G07Rik, Slc2a6, Hip1, Map3k14, Lrrc25, Gm8091, Dmpk, Stk17b, Klra17, Arap1, Atp1a3, Sgms1, Cxcr2, Entpd1, Plekho2, Trappc9, Gpr137, Gm10521, Gabbr1, Xpo6, Slc2a1, Sfmbt2, Bst1, Slc15a3
